Organism: Homo sapiens
Source: BioGRID ORCS
Library: GECKO v2 (CRISPRn, knockout, Cas9)
Format: Pool, positive selection
Genes scored: 21669
Analysis: MaGeCK
Hit criterion: Score.1 (p-Value) <= 0.05 AND Score.2 (Log2FC) >= 2.0
Study: Kratzel A (2021), PMID 34962926

Hits (733):
DPP4, HNF1A, MIR4463, PCTP, PTBP1, OR9K2, CLCN5, TP53INP2, NLGN4Y, NEDD9, ENOX1, ZBTB43, EHBP1L1, EMCN, COX19, RP2, FRG2C, CSRP1, TIGD1, TNFRSF13B, EXO1, CNTNAP5, SPRR2B, CHRM2, TMEM203,
MIR4780, EPYC, MEOX1, SYNCRIP, MT3, MIR6722, EIF2B2, AP4E1, TENT2, LSMEM1, SHISA4, KLF6, RSPO4, ELF2, UBOX5, KRT20, ZNF480, QSOX1, KPNA1, ATP9B, HNRNPCL2, H4C8, ECI2, XCL1, MIR1205,
GPR174, MIR4679-1, TSPYL5, MIR378E, CDH7, CALCR, ABHD14A, SHF, MAST1, NDUFAF2, RAB34, DCTN1, SLC5A7, HOGA1, NonTargetingControlGuideForHuman_0886, CDK20, ZNF799, BARHL1, TRIM3, ART1, NonTargetingControlGuideForHuman_0190, CORO2A, SYBU, TMX3, BCAS4,
PHF24, SLC17A4, LZTR1, NonTargetingControlGuideForHuman_0523, KLHL28, MIR1277, RALB, ZEB2, IL20RA, ZNF667, TMSB4Y, UBL4B, DIO1, MIR4291, GLCCI1, DENND2D, TRIML2, NonTargetingControlGuideForHuman_0900, NonTargetingControlGuideForHuman_0972, RPS7, NonTargetingControlGuideForHuman_0257, ZNF185, ARHGEF35, FBXO11, WNT7B,
PACS1, C7, KIF3A, CCDC85B, NonTargetingControlGuideForHuman_0114, STRA8, TYROBP, ANO9, ADRB2, POMK, PAK1IP1, NonTargetingControlGuideForHuman_0249, ABCG8, SPCS1, NEUROG1, BRD8, SYCP3, SP140, GPR153, SYF2, NAB2, KIAA1958, STXBP5L, APOM, BGLAP,
ELK1, DCHS2, FKBP8, MIR4766, GCSAML, MIR4455, MIR6850, ANXA3, NonTargetingControlGuideForHuman_0237, WASHC1, MIR7515, ARID1B, TAF5L, MRPS11, MIR8089, FOXN2, PTPDC1, MICAL3, CEPT1, ARNT2, TPPP, IKZF2, FAM110C, NDST3, MIR6775,
NonTargetingControlGuideForHuman_0913, MIR181D, PYCARD, HLA-DMA, ZNF747, CHL1, PRR5, MIR515-1, ERG, OR11H4, UPP2, PTK2, RIT2, CANT1, UNC5D, USP48, PABIR3, NonTargetingControlGuideForHuman_0740, CASP4, C10orf67, FAM161B, ARFGAP3, PAFAH1B2, GATA1, KMT2D,
GALNT9, NonTargetingControlGuideForHuman_0526, SFMBT2, SCAF4, SLC14A1, CC2D2B, NUDCD2, GYS2, PENK, MIR4478, MICAL2, NonTargetingControlGuideForHuman_0445, PIGB, EEF1A2, NonTargetingControlGuideForHuman_0380, UFC1, ZNF263, ATP5MC1, TNFRSF10D, DCLK3, TOMM5, DNASE1L1, IKZF1, SPATA22, LMNTD1,
SERPINB13, EDC3, CCDC127, PIGR, OR5M10, TXNDC2, GOLGA6L9, STARD5, ETNK2, MYO9B, PNPLA3, MLN, PLEKHO1, APOC1, PACC1, NonTargetingControlGuideForHuman_0889, IFI27L2, NonTargetingControlGuideForHuman_0173, ASRGL1, ANKS4B, SET, PCDH15, SLC52A1, DSEL, GJC1,
HOXB6, ZNF529, ATF7IP, C1orf50, KCNJ2, PSMB1, CASP8AP2, TYW5, PSMD12, OCM, SPRED1, GOLGA6L6, ARMC2, MIR553, ZNF706, SYCE3, C11orf96, SIRT3, POFUT1, SHISA8, MIR3926-2, NOM1, CD3D, OR2F2, BHMT2,
KIFC3, LYRM2, PITX3, LINC02877, MYLK4, LENEP, TMEM229B, MIB2, SALL3, NonTargetingControlGuideForHuman_0856, PSMA8, PARPBP, MINAR1, SPACA9, LINC01600, MACC1, CD1C, RFT1, ACTMAP, NonTargetingControlGuideForHuman_0530, NonTargetingControlGuideForHuman_0779, LPCAT3, APCDD1, MIR3935, MYO1F,
NREP, TWSG1, PARN, ALB, CETN3, MIR7106, C9orf50, ISCA1, TBX15, ZNF614, SYNPO, RGP1, WBP4, PPP1R14D, IFNA21, STAM2, GPX3, MIR548A1, RGMB, NUDT21, HBG1, C10orf55, NonTargetingControlGuideForHuman_0166, SPMIP9, NonTargetingControlGuideForHuman_0959,
NonTargetingControlGuideForHuman_0582, HIRIP3, TMEM59L, ZNF416, GTF2H5, SRSF11, MFAP3, ELFN2, UBE2C, PPP2R2C, RAF1, MEDAG, MAMDC4, MIR6857, SLC5A4, CDKL5, SLC49A4, TAS2R19, GATA4, GEMIN2, STT3B, FAM3C, SLC45A1, IYD, CYP3A5,
NonTargetingControlGuideForHuman_0258, APOE, LPO, TTC3, GIMAP7, LEKR1, SAA1, DHX8, CBR4, KRT1, MAP3K11, MIR4489, RIPPLY1, PLEKHD1, TCOF1, FZR1, QRICH2, RTEL1, SP6, MINDY4, KDM6B, TMPO, MASP2, ATXN10, SLC34A1,
WDR5B, PHC2, IL18, NonTargetingControlGuideForHuman_0269, GCSAM, PNMA6A, KDSR, ATP2A1, MIR1265, OR4N5, C11orf65, CAPN8, CYB5R2, MTFR1, LRIG2, LMAN1, CCDC198, OR4F29, CRNKL1, GJC2, DRC10, NonTargetingControlGuideForHuman_0195, HFM1, ZKSCAN4, CRB3,
ARHGAP33, RHOB, CCER2, S1PR3, GSTZ1, HELT, CACNG5, STK32A, TMEM41B, INSL6, FTL, VDR, RPE65, LDLRAD3, PRR15L, SIRT6, ERBB3, POF1B, STK17A, MUC6, C12orf43, ODR4, ERO1B, YPEL2, NonTargetingControlGuideForHuman_0668,
HS3ST4, HLA-DOA, FAM47E-STBD1, SPRR2A, MIR519D, MIR200B, DLK2, NOL10, LAPTM4B, ACTR10, PGK2, RDH5, TLR8, MN1, MPPED1, SCNM1, IL18RAP, SLC22A25, PCDHGA12, ZNF587B, ANKRD36, NonTargetingControlGuideForHuman_0609, MIR584, F8, MIR6793,
PPEF2, SLC25A17, RASSF3, MIR8062, RPUSD3, PDE4B, TESC, PPP3R1, PCBP3, SNX20, SAMD15, ISCA2, PGM2L1, JRK, FGL2, NonTargetingControlGuideForHuman_0495, TMC2, ALOX12B, MMP9, CEP72, CD177, TYW1B, CLCN7, OR4K5, NonTargetingControlGuideForHuman_0695,
SNX9, KCNJ13, PPM1H, KANK2, CAPN15, GPR4, GLG1, RBKS, CYP26C1, SLC25A22, KLHL7, CCNI, TPO, DDX31, NonTargetingControlGuideForHuman_0462, C10orf90, 100500833, MIR582, NonTargetingControlGuideForHuman_0927, DIP2B, VDAC3, DHX37, TUBB4B, PLPPR1, STOM,
TNFAIP3, RRAGC, ALDH1B1, NRK, MIR10B, PRKCQ, UBE2E2, NonTargetingControlGuideForHuman_0024, MYADM, FAM222A, HECW1, NFATC2IP, VBP1, CBX4, PIAS1, TBCCD1, HMGCLL1, NEBL, PRKCSH, B3GNT5, MIR3179-3, PBLD, MIR378D1, GRIP1, TMEM209,
BRD2, ANKRD55, RAB1A, AMY1C, PLAAT5, MRTFA, HSDL2, CLMP, GPR141, MIR519E, LY6D, CELF3, ANP32E, TBXA2R, MIR4645, DMAC2, NonTargetingControlGuideForHuman_0206, EVA1B, GAGE12H, JSRP1, UBXN2B, MIR6772, GALNT8, CHCHD7, ZDHHC9,
C20orf202, NonTargetingControlGuideForHuman_0228, SAXO6, NonTargetingControlGuideForHuman_0363, ASXL3, MIR5693, HDX, TLCD2, NonTargetingControlGuideForHuman_0710, BCL2L12, MIR602, HDGFL2, EBI3, UPF3B, MASP1, TAB3, SMG8, BCL2L15, CEMIP, PPP1R12A, RPA4, LLPH, TDO2, PATL1, LINC02898,
ASAH2B, SENP1, SMARCA5, CXXC4, ROCK2, KRTAP21-1, C3orf52, OMG, MIR1246, NonTargetingControlGuideForHuman_0563, DPY19L2, ZDHHC23, NonTargetingControlGuideForHuman_0013, DNASE2B, SEMA3C, MIR544B, COX7B, TCEAL2, MOS, SSX1, NonTargetingControlGuideForHuman_0184, CCDC7, TRIOBP, AKAP9, ASF1B,
ZNF93, PAQR7, PANK2, OR51D1, MIR3974, CPO, NonTargetingControlGuideForHuman_0135, GPR180, TGIF1, MAP1LC3A, GNG11, MIR10A, NonTargetingControlGuideForHuman_0165, MGAT4D, MSTN, OR7G3, GOLGA6L10, RAB22A, CCDC137, PRDM1, MIR6512, MGAT1, CEBPE, VASN, UBAC2,
RANBP3L, MIR6806, MIR892B, NDUFS8, MIR4725, SERHL2, LYN, MIR526A1, NPC1, COPS8, SLC30A1, ARPC3, CAB39, TBL1X, MIR5698, NonTargetingControlGuideForHuman_0218, NonTargetingControlGuideForHuman_0364, MIR3137, OR3A1, PSMC2, EIF2AK1, ATF7IP2, MIR1266, RGS13, PEG10,
HSPB2, ATG4B, NUP58, VN1R4, PTGER1, MTHFD1L, C18orf54, NonTargetingControlGuideForHuman_0560, TMEM239, MAP3K14, C19orf25, IFNG, MTHFS, ACRBP, HAVCR2, RBBP7, ITIH3, GAS1, RTCB, DLEC1, KRTAP19-8, EXOG, PAK6, UMODL1, FNDC7,
RPTN, SLC16A10, MIR6868, SLCO3A1, PCDHGA1, DPM1, RMND5B, DEFB107A, GABRP, SLC36A4, EPRS1, TCP10L3, PRPF4, FAN1, MIR1262, MIR1282, TNPO2, BEND6, TSHZ3, SCAND1, UGT2B15, AAK1, SSH2, LCE1D, FAM133B,
NBPF9, TMEM167B, P4HA1, POTEB2, SYNM, NLRP12, SOWAHB, ATAD3B, E2F2, SRL, NonTargetingControlGuideForHuman_0428, PRH2, ATAD2B, MIR219A2, PTPMT1, HAX1, FLT3LG, GBP1, MPV17L2, GNL3, STAT4, NonTargetingControlGuideForHuman_0629, ZNF776, TMED5, SLTM,
CLDN23, MIR567, TBC1D20, HTR3B, KNSTRN, POLR3B, NDST1, FANCM, MIR657, PLA2G4D, NFU1, H3C7, C14orf93, FSHR, HSD3B7, COL24A1, BNC2, ANXA5, MIR670, CD274, DOCK3, ADGRA2, EHHADH, EPB41L4B, ECHDC1,
TAS2R7, NonTargetingControlGuideForHuman_0077, SHMT1, PRDM7, TTYH1, FBXW11, EOLA1, LCT

Screen: Increased resistance to virus in HuH-7, Virus: MERS-CoV 0.05 MOI
A genome-scale loss-of-function CRISPR screen was performed to identify host dependency factors (HDFs) essential for MERS-CoV coronavirus infection (alpha median method for calculating LFCs).
Cells: HuH-7 (Hepatoma Cell Line)
Setup: Virus Exposure, 14 Days, Virus: MERS-CoV 0.05 MOI
Phenotype: response to virus
